# Calcium Exchange Links Epigenome GSE135529 1

Organism: Mus musculus
Source: Enrichr library RNAseq Automatic GEO Signatures Mouse
Set type: genes differentially expressed between conditions of a GEO RNA-seq study

Up-regulated or higher (250):
Abhd2 Acan Acta2 Actg1 Actn1 Adamts16 Adamts6 Adamts8 Adamtsl2 Adcy7 Ajuba Aldh1l2 Ank Ano4 Ap1s2 Apbb2 Arhgef28 Arl4c Dok1 Bag1 Bag2 Bcat1 Bdnf Bhlhe41 Bmal1
Bud31 Cacna1g Ccl17 Ccn2 Ccn4 Cd40 Cdc42bpa Cdh10 Cgref1 Chpf2 Ckap4 Ckb Cmklr1 Cnn1 Col7a1 Col8a2 Coq10b Creb3l2 Crlf1 Csdc2 Csrp2 Cthrc1 Ctsw Cx3cl1 Cyb5r1
Dcakd Ddah1 Dnajb6 Dock5 Ehbp1l1 Endod1 Ephb6 Erfe Esrp2 Esyt2 Ext1 Fam91a1 Fbxo40 Fem1b Fibin Fkbp10 Fkbp7 Fstl3 Fxyd6 Garem2 Gcsh Ggcx Ghitm Glce Cycs
Gmppb Gna14 Gnl3l Got1 Gpat3 Gpc1 Gsto1 Hax1 Hhat Hid1 Hnrnpa1 Hs2st1 Hspa2 Hyou1 Dap Iars1 Idh3a Ifi30 Ifitm10 Iqgap1 Itga11 Itga5 Ivns1abp Jup Kcnj15
Klf13 Klhl30 Lamc2 Las1l Ldlrad4 Lgr6 Lif Lox Loxl2 Loxl3 Lrp8 Lrrfip1 Lsp1 Ltbp1 Ltbp2 Ltbp4 Lurap1l Map2k1 Mapk6 Mdga1 Med14 Megf6 Mfap4 Mims2 Mllt11
Mmgt1 Mrpl20 Msn Msrb3 Mthfd1l Mthfd2 Mtnr1a Mtus1 Mxra7 Myef2 Myl9 Myo1d Nars1 Ncam1 Ncor2 Ndrg1 Nectin1 Nectin3 Nedd9 Nme1 Nomo1 Notch4 Nox4 Nuak1 Nuak2
Nucb2 Nudt18 Nupr1 Olfm2 P3h1 P4hb Padi4 Panx1 Papss2 Pde4dip Pde7a Pdgfc Pdgfrl Pdia3 Pdlim1 Pdlim7 Pdzd8 Pdzrn3 Phf10 Piezo2 Pik3cb Plekhg3 Plxna4 Pmaip1 Pmepa1
Pomgnt1 Postn Ppa1 Ppfibp2 Ppp1r13l Praf2 Psmb2 Psph Pstpip1 Lars1 Pxdn Pycr1 Rars1 Rasl11b Rassf8 Rbp1 Rflnb Rftn2 Rgs4 Rheb Rnf11 Rusc2 Rxfp3 Samd5 Sardh
Sec13 Sec23a Sec61g Serinc2 Serpine1 Sertad4 Sh3glb1 Skil Slc1a4 Slc20a1 Slc45a3 Slc6a9 Slc7a1 Slc7a5 Slit2 Snx30 Sorcs2 Srprb Ss18 Sulf1 Sytl5 Tagln Tbc1d1 Tfrc Tg
Thbs1 Tmcc2 Tmed9 Tmem132a Tmsb10 Tmsb4x Tnc Tnfrsf11b Tnfrsf12a Tnfrsf22 Tpm1 Trim16 Ttll5 Tyms Ubqln2 Uchl1 Vapa Vcan Vegfa Wnt9a Xpot Ywhag Zdhhc16 Zfp827 Zmiz1

Down-regulated or lower (250):
Abca1, Abca8a, Abca8b, Abca9, Acadsb, Acvr1b, Adamts14, Adamts2, Adamts9, Adcy6, Adgrd1, Adm, Adora2b, Akr1c14, Aldh1l1, Aldh6a1, Alms1, Ankrd55, Antxr1, Aox1, Apbb1, Arhgap6, Arid5b, Aspm, Atoh8,
Atp10d, Atp1b2, Auts2, Azin2, Bcam, Bicc1, Birc2, Bmp4, Btd, C1rl, Camkk2, Capn5, Casp12, Ccbe1, Ccl7, Ccl9, Ccnd1, Cd47, Cd9, Cebpb, Cebpd, Cgnl1, Ckap2l, Clca3a1, Col28a1,
Col6a1, Col6a2, Colec12, Crebrf, Ctdsp2, Cxcl1, Cxcl5, Cyb5a, Cyp1b1, Cyp39a1, Cyria, Cyth3, Dab2, Dapk1, Dclk1, Deptor, Dtx4, Dzip1, Ecrg4, Eef1a2, Efemp1, Emilin2, Enpep, Enpp5, Entpd2,
Epas1, Epdr1, Fbn2, Fgf7, Flot1, Flot2, Fmo1, Fosb, Frmd6, Fscn1, Fzd4, Fzd7, Galk2, Galm, Gas1, Glul, Gpam, Gpc6, Gramd4, Gstm1, Gstm5, Gstt1, Gucy1a1, Gyg1, Gypc,
Hdac7, Heph, Hsd11b1, Id2, Id4, Ier2, Ifitm2, Ifitm3, Igf2bp2, Igfbp4, Il11ra1, Il1r1, Il6ra, Il6st, Ildr2, Inhbb, Irak3, Irf2, Islr, Isyna1, Itga1, Jade2, Kank1, Kazn, Klf15,
Klf9, Ksr1, Lamb2, Lgalsl, Lgi2, Lifr, Lmbr1, Lpgat1, Lpl, Ly6a, Man1a, Man2a2, Maoa, Maob, Map3k5, Map4k3, Mapk8ip1, Mboat1, Mki67, Mturn, Mylip, Ncald, Ncapd2, Nedd4l, Ngf,
Nid2, Ninl, Nod1, Notch3, Nsg1, Oat, Olfml1, Oplah, Id3, Osmr, Pam, Pcx, Pde3a, Pdgfd, Pdgfra, Pdlim3, Pdpn, Pdzd2, Pi15, Pir, Plat, Plekhf1, Plin4, Plpp3, Pltp,
Pnrc1, Pofut4, Prelp, Prkar2b, Prrg3, Prrx1, Psme1, Ptgir, Ptn, Ptpn1, Ptpn13, Ptprg, Ptx3, Qpct, Rai2, Ralgps2, Rasa3, Rasl11a, Rassf2, Rcan2, Rere, Ripor3, Zfp36, Rragd, S1pr3,
Sash1, Scn7a, Sdk1, Selenbp1, Selenop, Sema6d, Sfrp2, Sgsh, Sik1, Slc10a6, Slc16a2, Slc43a2, Slc43a3, Slc44a1, Slc7a2, Smad3, Smad9, Snai2, Sned1, Snx33, Socs3, Sorbs2, Xdh, Sord, Sorl1, Sp3,
Spry2, Stat3, Steap4, Stom, Strip2, Syngap1, Tbc1d2b, Tbl1xr1, Tcf21, Tcf7l1, Tgfbr3, Thra, Timp2, Tm4sf1, Tmem176b, Tmt1a, Tnfaip2, Tnfrsf1a, Tnxb, Ugt1a6a, Vegfd, Zc3h12a, Zfp36l1, Zfp36l2

Study: GSE135529
